Organism: Homo sapiens
Source: Enrichr library LINCS L1000 Chem Pert
Set type: genes differentially expressed after treatment with a drug or compound
Resource: https://clue.io/

Up-regulated or higher (43):
COL4A3, BAIAP2, BHLHE40, CDC42EP4, TIPARP, APEH, CDC40, ATP2B1, ADRA1A, MMP2, JPT2, CPN2, FFAR2, BCLAF1, BAHCC1, FERMT2, FAM149B1, EFCAB11, PPIL2, MIF, NRG1, NOTCH1, AQP7, B9D2, GATA3,
C2, GABBR2, ATG12, EIF1AX, EPAS1, FRZB, TCERG1, CENPS, ASCL3, AKR1C1, AMACR, DYRK1B, COMMD8, BZW1, ASIC2, LSM14A, S100A13, CARMIL1

Down-regulated or lower (17):
- PATZ1 (POZ/BTB and AT hook containing zinc finger 1)
- ZNF862 (zinc finger protein 862)
- PPP1R14B (protein phosphatase 1 regulatory inhibitor subunit 14B)
- ALDH9A1 (aldehyde dehydrogenase 9 family member A1)
- LHCGR (luteinizing hormone/choriogonadotropin receptor)
- ALDOA (aldolase, fructose-bisphosphate A)
- EHBP1 (EH domain binding protein 1)
- TGM2 (transglutaminase 2)
- KDM4A (lysine demethylase 4A)
- CLEC1B (C-type lectin domain family 1 member B)
- INF2 (inverted formin 2)
- ZWILCH (zwilch kinetochore protein)
- OR10J1 (olfactory receptor family 10 subfamily J member 1)
- NFKBIE (NFKB inhibitor epsilon)
- KERA (keratocan)
- BBIP1 (BBSome interacting protein 1)
- ING1 (inhibitor of growth family member 1)

Gene set: CPC004 MCF7 6H-nocodazole-10.0
